Set: SLC25A2
Species: Homo sapiens
Database: Harmonizome dataset LINCS L1000 CMAP CRISPR Knockout Consensus Signatures
Description: solute carrier family 25 member 2 (NCBI Entrez Gene Database, 83884)
Link: https://ncbi.nlm.nih.gov/gene/83884
Set type: gene perturbation
Association: gene-gene associations by differential expression of gene A following perturbation of gene B
Measurement: gene expression by L1000 assay

Increased expression (250):
APOD, TSPYL5, TXNDC9, C2CD5, MEF2C, CCNB2, SLC26A2, LGALS13, STK10, PBX1, PRUNE2, SFRP1, SRPX, SYNM, TMEM158, ADH1B, NUCKS1, CHRDL1, SPINK2, DHDDS, UBR7, POLE2, CXCL12, DCUN1D4, THBS1,
NETO2, PAPSS2, LCP1, MB, PTN, SOX11, DLK1, SRC, MT1M, GNG11, FRZB, TOR1A, SORBS3, SH3BGRL, CDC20, PID1, NOTCH2NLA, CXCL14, FOXM1, FXYD6, KRT20, AKR7A2, CDKN1B, NOTCH2, SEMA4C,
FHL1, GNA14, SUV39H1, BCHE, FABP7, TLE1, MUC2, CDC7, SLC3A1, TEX30, SEPHS1, HADHA, MGAT2, INPP5A, SLC27A3, PEG10, NUP85, XPO7, SALL2, ITGA7, SLC26A3, AQP8, USP13, ESR1, PPP1R1A,
C7, HSPA14, SLC43A3, CDC25B, GINS2, SEMA5A, RTN2, BUB1, FEN1, AZGP1, MEN1, CCNB1, PDZRN3, ELAPOR1, NOVA1, LRP8, NANOG, PCGF2, DLGAP5, TFF3, NAV2, ENPP1, GMFB, SLC29A1, TENT5C,
SYNE3, MEP1A, CNR1, EXOSC10, CSRP1, ABCB1, CAMKK2, TUBA1A, PDLIM3, NLGN4X, EFNB2, SIDT2, FAR2, THAP11, TNC, TMEM109, MEX3D, LMO3, USP1, APLP2, PIK3R1, PIP, DNMT3B, MCM10, ASCL1,
PROM1, ID4, ICMT, HMGB3, TMX1, CCL19, SEMA6A, MS4A12, THBS4, GPD1L, RAP2A, LGALS1, GPA33, DIXDC1, ATP6V0A1, AGPAT5, ABCA8, LOC283683, HELLS, LDOC1, YKT6, PRC1, MYH11, LEFTY1, CHP2,
CBX5, ZNF532, RNPS1, NR2F1, SFPQ, NBPF10, ADAMDEC1, MAP3K4, SHCBP1, XPNPEP1, GGA1, TIMP4, TRIP13, ZW10, MSANTD2, PDGFC, PMP22, MBNL1, CPM, ZNF331, PCLO, RUFY3, TNS1, PARP1, DNASE1L3,
ARL4A, PCCB, HEATR1, XYLT1, NAA40, STEAP3, MS4A1, GNG12, CBS, FUBP1, LONP2, ABCA3, HMGN5, GAS1, DIRAS3, CDK2, CLCA1, KANK2, KRAS, GPM6B, PARM1, KCND3, TARDBP, GUCA2A, FBP1,
XK, POGLUT2, HAUS2, PCSK1, MCOLN1, ASPM, CLDN3, FANCI, ENO3, FABP4, PCDH9, WDTC1, HEY1, DCX, SORBS1, NEK2, CTBP2, TOMM34, KIF14, VPS35L, CYP2A6, MTPAP, SETD6, ASF1B, C1orf174,
CNN3, MTMR11, HAVCR1, NEMP1, TUBAL3, H2BC12, MCM3, NUP93, LIPT1, WWP2, RAB21, GUSB, BARD1, ANPEP, NDNF, KARS1, SLC35E2B, PHLPP2, GCG, CLDN8, FASN, CD1E, FAXDC2, ADH1C, HMGN2

Decreased expression (250):
S100P LCN2 LTF KLK10 ATF3 RHOB S100A9 KLK11 KRT6A SLPI ANXA3 IFITM1 DSP CDKN1A PERP AQP3 CFB CXCL8 OXA1L MXRA5 SULT1C2 S100A12 SAT1 IL1RN C1S
DEFB1 SERPINA5 GJA1 MUC5B FGG S100A8 SERPINB2 CA2 F5 PLBD1 KRT16 IFITM3 PCNA MNAT1 CLDN10 CST1 MYRF RNF167 DKK1 ADM PI3 PGGHG ITGA6 CD55 CTSH
CEMIP F2RL1 TGFA HSPA1A SPRR1B ASS1 IFITM2 ASNS INHBA MUC5AC KRT6B CSTA C3 PALLD SPRR1A GPRC5A SERPINB1 SH3BP4 ACTA2 TNFAIP2 BAG3 CXCL1 VSNL1 LEF1 CAMK2N1
SCGB2A1 GPI EGR1 SEMA3B RPS4Y1 CSRP2 KLK8 POLR1D CCNB1IP1 KLK6 CRCT1 SCEL CXCL13 SLC6A14 C1R ALDH3A1 STK39 SPRR3 DSTN EDN1 AKR1B10 SPRR2B PPP1R15A AGT RGCC
CLDND1 FGFR3 POU2AF1 TMEM230 QPCT CNTN1 EPHA2 MTUS1 HSPA4L GABARAPL1 SNAI2 RHCG RRAGD MGAM RASGRP1 DNAJA1 CST4 ZNF277 S100A14 CITED2 S100A11 GADD45A KRT17 JUNB KLK7
ZBED2 TPM4 TNIP1 IGBP1 OSBPL3 NHS FXYD3 IRF7 COCH TPD52L1 ALDH1A3 TNFRSF10B CA12 NQO2 SPR TESC RAB25 EZR GNLY DNAJB9 APOBEC3G ALOX5 CTSV KLF5 ARG1
MMP11 SH3YL1 FN1 LRRFIP1 TCN1 CSNK1E CEACAM8 BBLN KRT13 MICA SIK1 MMD TJP2 SLC31A2 COL6A1 G0S2 ACAA1 SLC25A6 LYPLA1 PDLIM1 SLC14A1 HSPB1 NDRG1 CLNS1A SORD
LAMC2 LYPD3 NUSAP1 PGF GDF15 NSFL1C FNDC3B TACSTD2 PLVAP PLK2 TAX1BP3 SERPINA1 CHAC1 PPFIBP2 PITX1 AMPD3 S100A7 ITM2C H1-10 VAMP7 ECM1 BEX3 POLR2I HSP90B1 NHERF1
RPL14 ALDH2 ORM1 RBM47 SOX9 SNHG32 IVNS1ABP MMP12 NELL2 NCF1C ATP6V1A KLK5 HIVEP2 CLTB MMP10 YPEL5 MXRA7 DUSP14 ENPP2 SPATS2L CFI CXCL10 PYCARD FLNB PICALM
HMOX1 GSTP1 WFDC2 ZDHHC11 GLUL GLRX PTP4A1 ATF4 MORC4 VWA8 LAMA3 SCGB1D2 NMD3 PSCA TGM1 SPTSSA HP KCNQ1 MTX2 NKX3-1 DNAJC15 EIF2S3 LIMA1 MOSPD1 SIRT3
